Set: Fluphenazine-22 mg/kg in Corn Oil-Rat-Liver-5d
Species: Rattus norvegicus
Database: Enrichr library DrugMatrix
Set type: genes differentially expressed in rat or human cells and tissues after a compound
Resource: https://ntp.niehs.nih.gov/drugmatrix/

Up-regulated or higher (296):
Lias, Rps11, Lsr, Cyp1a2, Uox, Slc8a2, Mrps9, Psmd4, Cdh1, Ppp1r3c, Agl, Arhgef3, Cth, Psmb10, Eif3h, Ppa1, Ppie, Clk4, Pmvk, Cyp2e1, Acly, Sod2, Rpl32, Mat1a, Acsl4,
Oxr1, Mtarc1, Fasn, Nupr1, Ndufs7, Psmd12, Dlc1, Apoc1, Apoa1, Cfi, Cyp2c22, Clpp, Hsd17b10, Myd88, Cdo1, Cisd1, Sdf2l1, Pitpnb, Ccs, Lipc, Gne, Sccpdh, Rps19, Sult1e1, Abca8a,
Puf60, Prodh2, Prdx4, Cd1d1, Psme4, Nptxr, Nudt16, Sod1, Copb2, Cox7a2l, Cyp2a2, Nsun2, Yrdc, Upb1, Klkb1, Rnf139, Ces1e, Dhrs1, Gcgr, Dcxr, Prdx1, Dusp11, Aifm1, Taldo1, Slc22a1,
Otc, Fahd2a, Dram2, Ndufb7, Lrp1, Gnmt, Mtx2, Gemin6, Ugdh, Nudt14, Gc, Adhfe1, Ndufb8, Haao, G6pc1, Fam162a, Lurap1l, Gda, Ciao2a, Pold4, Adh1c, Mtch2, Fbxw5, C18h18orf32, RGD1309362,
Hspe1, Gls2, Baat, Cpb2, Rps3a, Lamtor1, Pxmp2, Tmem176a, Adamts1, Ier2, Etfb, Gadd45a, Gadd45gip1, Abcc6, Ethe1, Ran, Arf5, Scp2, Emc3, Ube2z, Pemt, Hprt1, Ubl4a, Cyp2c6, Adamtsl4,
Fmo5, Chka, Txnip, Selenbp1, Trap1, Gnb1, Txn1, Abcb11, Atp6v1c1, Cox7b, Rps20, Mgat2, Ndufb5, Alb, Pah, Hnrnpk, Tm9sf2, Hrg, Prodh1, Msrb1, Nit1, Cyp3a23-3a1, Ftcd, HSD3B, Rpl21,
Ythdf1, Macrod1, Serpind1, Net1, Grpel1, Zfp36l1, Amfr, Hebp1, Btg2, Rpsa, Psmb3, Afg3l2, Psmd3, Mbl1, Rnls, Tmem256, Gldc, Clpx, Eef1g, Khk, Use1, Mtarc2, Grhpr, Atp5f1a, Nme3,
Cdk9, Acsm2, Cd302, Eif2s2, Tnfrsf1a, Apoa2, Rsrc2, Luc7l2, Nudt4, Psmc4, Aox1, Mrps25, Snrnp25, Park7, Eif2s1, Sec11a, Gchfr, Sdhb, Tcea3, Nipsnap1, Tmem205, Slco2b1, Ak2, Polr2i, Bmal1,
Crb3, Apoo, Tgm2, Decr1, Mvk, Ugp2, Rab17, Pi4kb, Il33, Spcs3, Chrac1, Atp1b1, Prkd3, Plbd1, Fabp1, Hspb3, Atp5mc1, Tbca, Lrrc42, Hhex, Dars1, Swi5, Ptgis, Atp5mc3, Sar1b,
Tst, Mrps14, Samm50, Pmpca, Srd5a1, UGT1A6, Uqcrh, Echdc2, Apoa5, LOC120101643, LOC685548, Cox14, Enpp3, Bckdhb, Rbm8a, Atp5f1c, Mgmt, Psmb7, Rbm25l1, Tmem11, Echdc1, Ivd, ARD1, Ndufa10l1, F10,
Slc40a1, Ndufs2, Cp, Agpat2, Eef1b2, Lypla1, Mrpl16, Mrps35, Mrpl41, Nrbp2, Akr1d1, Osgin1, Psmd13, Usp3, Rpl23, Sds, Rarres2, Comt, Sparc, Erp29, Trappc6a, Sqor, Ndufv2, Sdc2, Cmbl,
Pnrc1, Psmd6, Cyb5a, Itih3, Mst1, Ppp4r3a, Cand1, Mrpl4, Abat, Arl1, Furin, St3gal6, Atp5mf, Gsta3, Fetub, Glyatl2, Mrpl27, Dpyd, Insig2, Acat1, Ndufa5

Down-regulated or lower (304):
Abcc2, Abhd2, Acaa1b, Acadm, Acox1, Acox2, Acp2, Acsl1, Adi1, Adipor2, Adora3, Adtrp, Agt, Ahcy, Akr1c14, Akr7a3, Alad, Alas2, Aldh3a2, Ang, Ankrd13c, Anpep, Apcs, Arap1, Arf4,
Asgr1, Asic3, Atp2b1, Atp5mc2, Atp6ap2, Avpr1a, Azgp1, Babam2, Bri3, Bsg, C1qa, C1qb, C1qbp, C1qc, C2, C4bpa, C4bpb, C5l1, C9, Ca3, Calm2, Canx, Capn15, Cavin3, Ccl6,
Cd63, Cd74, Cdc50a, Cdip1, Cela1, Ces1c, Cfl1, Chpt1, Chst10, Cldn3, Clec4f, Clp1, Clta, Cmpk1, Copa, Cops9, Cox5a, Cpa1, Cpq, Crot, Csad, Csrp1, Ctsc, Ctss, Cxcl9,
Cxxc5, Cycs, Cyp2c11, Cyp3a18, Cyp7a1, Ddx24, Ddx6, Dhtkd1, Dio1, Dnajc9, Dpys, Dstn, Dusp2, Ebp, Echs1, Eci3, Egfr, Ehhadh, Ei24, Eif5, Elp2, Enpp1, Enpp2, Ephx1, Faap24,
Fads1, Fah, Fcgrt, Fgb, Fth1, Fyttd1, G0s2, Galnt2, Gamt, Gars1, Gckr, Ghdc, Gjb1, Gk, Glod5, Glul, Gmfg, Gpat4, Gsta2, Gstm1, Hacd2, Hacl1, Hadh, Hao2, Hectd1,
Hibadh, Hmg20b, Hmga2, Hmgb2, Hp, Hsd17b2, Hspa5, Ibsp, Icam1, Id2, Inhbe, Isca2, Itih4, Itpa, Katnbl1, Kcna2, Pnp, Lage3, Lamp2, Laptm4b, Lcat, Ldha, Ldhal1, Lman1, LOC100125365,
LOC100910973, Lrpprc, Macroh2a1, Maob, Map2k5, Marchf6, Mgat3, Mgst1, Mif, Mlycd, Mogs, Mpp1, Mpst, Mrfap1, Mrpl18, Mrpl9, Mrps23, Mrps5, Msmo1, Mxd4, Myh9, Napa, Ndufa3, Ndufb10, Nedd4l,
Nipsnap3a, Nlgn2, Nme2, Notch2, Nr1i2, Nrep, Nsdhl, Oas1k, P4hb, Pabir1, Pacc1, Pcbp1, Pck1, Pdia4, Pecr, Perp, Pgam1, Pgap6, Pgk1, Phb2, Phlda3, Pigr, Pklr, Plbd2, Pld2,
Plg, Plpp3, Pnpla2, Pon1, Pon2, Popdc2, Prdx2, Prg2, Psma6, Psmc1, Psmd2, Pts, Pttg1ip, Pxmp4, Pyroxd2, Rab11a, Rack1, Rbis, Rbp1, Rcbtb2, Rdh16, Retsat, RGD1561181, RGD1564906, RGD1565157,
Rmnd5a, Rnase4, Rnf10, Rnf130, Rpl10, Rpl10a, Rpl12, Rpl29, Rpl39, Rpl6, Rps15, Rrp7a, RT1-Da, S100a9, Sc5d, Selenof, Selenop, Serp1, Serpina10, Serpina11, Serpina3c, Serpina3m, Sert1, Sf3b2, Slc10a1,
Slc25a20, Slc25a25, Slc25a3, Slc37a4, Slc38a3, Slc46a1, Slco1a1, Smad5, Smim14, Smpd1, Snx3, Son, Spp2, Sptbn1, Srsf11, Ssr2, Stac3, Stat2, Stat3, Stmn1, Stt3b, SULT1C1, Sult2a1, Sypl1, Tacr1,
Tagln2, Tars1, Tbce, Tfrc, Timm10, Tmbim6, Tmcc2, Tmed2, Tmed7, Tmed9, Tmem50a, Tmem97, Tmub1, Tpt1, Tram1, Tsen34, Tspan12, Tuba1b, Tyrobp, Uqcrc2, Urod, Usp18, Vdac2, Vmp1, Vps51,
Vtn, Wbp2, Xpo7, Zfand6
